Organism: Homo sapiens
Source: Enrichr library RNAseq Automatic GEO Signatures Human
Set type: genes differentially expressed between conditions of a GEO RNA-seq study

Up-regulated or higher (250):
SBNO1, MRPS18C, ATP6V0A1, NPR3, ABCF2, DHX37, INTS13, CCT3, LTV1, NGDN, GZMA, IPCEF1, GNL3, MRRF, HARS2, DNAJA3, HECTD1, RBM3, LEPR, POLR3C, NCBP1, XAF1, MPHOSPH10, CCT8, WDR43,
TARS1, MIEF1, USP36, ICE1, RPL9, HSPD1, HSPA8, DDX39A, C9orf78, RPP40, SMURF2, MAGEA4, KRT1, SLC3A2, TMEM33, AHRR, JDP2, SLFN5, SLC35B2, HNRNPR, RSL1D1, EARS2, EIF4A3, CSNK1G1, BRMS1,
CPNE1, STRAP, TRGC2, NCOA4, DNAJC7, PPID, CCND2, GLS, SUGT1, PDCD7, ADAR, UTP15, TRIM4, TFB2M, RRP12, RIMBP3, MTRNR2L1, PFDN1, GNL3L, RC3H1, ZNF286B, UBTF, DNAJB1, MRPL1, MRPL30,
SPR, HTATSF1, RANBP2, APC, DTX1, NOL11, NUDCD3, PES1, RP11-449H3.3, SUPT4H1, AIMP2, ATP6V1E1, PRKAR1A, GIMAP7, AHSA1, ARHGAP29, RRP9, NPM1, HSPA9, SELENOW, DIS3, NARS1, MICB, GBP1, SKIL,
CCR6, NIFK, RIOX2, ZNHIT6, PLRG1, DDX23, ZNF480, CAPN7, NCOA5, MED6, PLEK, SMG7, XPNPEP3, RP5-1052I5.2, GTPBP4, ZPR1, CRNKL1, HSPA14, TAMM41, API5, TFIP11, UTP20, APEX1, PRPF19, SLC39A9,
GTF3C3, PLEKHB2, ADI1, APOBR, RBM8A, NDUFAF1, OXTR, CCT6A, CIAPIN1, STC2, UTP14A, NOL6, RARS1, RRN3, GPX1, RXRA, EAF1, ABCA11P, TMCO1, SERPINB8, SF3A3, USPL1, TOMM22, TPM3, SNX29,
DDX18, MTRNR2L6, GIMAP6, HUS1, MAP4K4, MED17, GPAT3, POLR2J4, HSP90AA1, NOC3L, CKLF-CMTM1, ZNF462, PRKAR1B, GIMAP1, APOL6, MRPL9, ASS1P12, ACTG2, EIF6, EIF4B, HSPH1, GTF2B, ZNFX1, TWNK, HSPA1B,
WDR75, TSLIG3A, ATP6V1D, SYT11, EIF2AK2, RTF2, TMX2, MTRNR2L8, CD82, GNA14, GIMAP1-GIMAP5, RNF40, EIF1AD, SF3B1, L3MBTL2, USP47, NLE1, KPNA1, SMG8, ASPRV1, THG1L, REXO4, CMYA5, DNAJA1, STAT4,
ODC1, GRWD1, CELF1, RGS16, RABL2B, LSG1, RNF187, HSPA4, METTL16, PRPF6, TTC1, NOP14, PYM1, ID1, PNPO, WDR3, SLC7A5, HSPE1, EIF4A1, FBXO38, WARS1, KLHL18, SDCBP2, STIP1, UBOX5,
HNRNPM, KCTD5, SH3RF1, SF3B3, STEEP1, CTSG, ID3, AAK1, DHX38, FAM13B, NOL8, GPATCH4, TRMT61A, TREML2, EIF2S1, TENT5C, CCAR2, NAT10, PRKCE, ARFGEF2, HES1, AREL1, BUD31, HDGF, CD93

Down-regulated or lower (250):
AACS, ABCG1, ABHD12, ABHD14B, ACACA, ACAD8, ACADVL, ACAT1, ACAT2, ACSS2, ADGRB2, ADGRG1, AEBP1, AGRN, AHCYL1, AHSA2P, AK4, AL589743.1, ALDOC, ANKHD1, ANKZF1, APBB1IP, APEH, ARGLU1, ARHGAP33,
ARHGEF9, ARL6IP4, ARPP21, ASIC1, ATP2B4, B3GALNT2, BHLHE40, BIVM, BNIP3, BNIP3L, BUB1B, C22orf39, CAMK4, CAND2, CCDC14, CCDC74A, CCNG2, CD1E, CDC40, CDC45, CDCA7, CDHR1, CDK5RAP3, CENPM, CEP128,
CERCAM, CHI3L2, CHML, CHTF18, CIT, CKB, CLEC11A, COG2, CPNE7, CTNNAL1, CYFIP1, CYFIP2, DAAM2, DCAF6, DDIT4, DDX46, DHCR7, DNM1, DNMT3B, DNPH1, DNTT, DOCK2, DPP7, DPYD, EBP,
EGR1, EML6, ENO2, EPHX2, ERCC2, FADS1, FADS2, FAH, FAHD2A, FASN, FDPS, GAA, GFRA1, GLB1L2, GLB1L3, GPC2, GPI, GPR174, GTF2IRD1, GUSB, H1-10, HACE1, HDAC6, HES6, HLA-B,
HMG20B, HMGCS1, HP1BP3, HSD17B8, IDH2, IFI27L1, IGLL1, IL32, INSIG1, ITGAL, ITM2A, JAM3, KATNB1, KCNAB3, KIF15, KIFC2, KREMEN1, LENG8, LGMN, LIG4, LINC03040, LPCAT3, LRBA, LSS, LTBP4,
MAL, MAN2B1, MAPDA, MAST1, MCCC1, METTL3, MFGE8, MICALL2, MOV10, MSH5-SAPCD1, MSMO1, MTCL1, MTURN, MVD, MXD3, MYH10, MYO7B, MZB1, MZT2A, NADSYN1, NBAS, NDUFA10, NDUFAF3, NFATC4, NGLY1,
NIPSNAP3A, NLGN2, NOTCH3, NRBP2, NT5M, NUP88, OGDHL, OPLAH, PAN2, PCED1A, PCYT2, PDIA5, PDK1, PDZD4, PFKFB4, PFKL, PGGHG, PHF7, PHKB, PIH1D1, PKD1P1, PKN3, POLG, PPFIA4, PREX2,
PRKCB, PRKRA, PRPF40B, PRPS2, PRRT4, PSPC1, PTPRF, PXYLP1, QARS, RAD51AP1, RAG1, RAG2, RASA3, RASGRP1, RBFA, RGCC, RHPN1, RIMS3, RP5-862P8.2, RTL10, SCD, SCN3A, SERGEF, SFXN3, SGSM3,
SH3GLB2, SHMT1, SLC12A4, SLC16A10, SLC25A1, SLC4A7, SLC6A6, SLIT1, SLX1A, SMTN, SNTA1, SPEG, SPNS3, SPON2, SPPL2B, SREBF1, SREBF2, STARD4, STARD9, STT3B, STX16, SV2A, TARBP1, TDRD9, TENT2,
TERT, THEMIS, TIMP2, TMEM135, TMEM168, TMEM265, TMEM97, TNFAIP3, TP53I11, TRBC1, TRBV12-3, TRPC4AP, TSHR, TTC7A, TUB, UBE2J1, UCP2, USP24, VAMP2, VEGFB, YBX2, YPEL1, ZBED10P, ZBED6, ZNF326

Gene list: Post-Translational Exon Skipping Jurkat P5091 GSE139619 1
Study: GSE139619
